Gene set: HDAC9
Species: Homo sapiens
Database: Harmonizome dataset CM4AI KOLF21J CRISPRi Gene Perturbation Atlas
Description: histone deacetylase 9. Histones play a critical role in transcriptional regulation, cell cycle progression, and developmental events. Histone acetylation/deacetylation alters chromosome structure and affects transcription factor access to DNA. The protein encoded by this gene has sequence homology to members of the histone deacetylase family. This gene is orthologous to the Xenopus and mouse MITR genes. The MITR protein lacks the histone deacetylase catalytic domain. It represses MEF2 activity through recruitment of multicomponent corepressor complexes that include CtBP and HDACs. This encoded protein may play a role in hematopoiesis. Multiple alternatively spliced transcripts have been described for this gene but the full-length nature of some of them has not been determined. [provided by RefSeq, Jul 2008] (NCBI Entrez Gene Database, 9734)
Set type: gene perturbation
Association: gene-gene perturbation associations by differential expression of gene A following perturbation of gene B
Measurement: gene expression by RNA-seq

Increased expression (222):
LRRD1, MRPL53, AADACL4, FFAR4, RSPO1, RSPO3, TNFSF10, CA1, AVPR2, OR1L8, OSGIN1, SLC35G5, TRIM15, UCN, SLC5A9, FAM167A, MS4A4A, IZUMO3, ALOX15, IGFL3, CELF6, CAMP, MS4A15, GMNC, FAM81B,
HRG, WFDC13, PITX2, DCST1, ICAM4, MAGEC3, MROH2A, GPR17, MS4A6A, PRSS21, DDX53, S100A1, HBZ, BFSP2, CORO6, CYP7A1, MPP4, ADCYAP1, FAM9C, ZNF804A, AZU1, SLC6A19, THSD8, H1-6, SPI1,
HTRA4, TCERG1L, C16orf90, MLN, MYL10, LGSN, GDF6, TRARG1, H2BC3, H1-8, FAM240C, CPNE8-AS1, PRRT1B, MDFIC2, H3C13, OR52P1, CIBAR2, EZHIP, ARMH2, PLEK2, TAS1R3, LOC124909439, MAGEB3, CFAP99, FOXD1,
NKX3-2, MEP1A, P2RY2, GPR6, TSSK4, OR51B5, SLPI, CATSPER3, OR2D2, PPP1R16A, PLB1, ATP2B3, CCR3, EXOC3L1, SLC45A2, DMBX1, ZIC4, FOXQ1, IL32, EFCAB9, FAM177B, NPFFR1, SERINC4, TREH, POU2AF1,
ENTPD3, PCDHGA4, PCDHGA7, CCL17, SLC52A1, HMGCS2, SYNE3, THTPA, AQP7, HHATL, CXCR5, SCML4, WFDC6, ADAM2, HPX, CHI3L1, PPP1R14D, AGER, PDCD1LG2, OR4D2, NYX, SLC25A31, DKK1, WNT2, GJC2,
PDK4, C7orf33, EPHA5, RNF225, LRRK2, KLK3, FSHR, TBX1, ZC3H11D, OCM, TF, ZC3H12D, ITGA8, EXTL1, ATP6V0D2, ZBED6, DYTN, ZXDA, FOXP3, PHOSPHO1, GALNT15, SCGB1A1, PRND, SLFN12L, CD8B,
HHIPL2, ALLC, IFNE, KCNK3, ANGPTL3, DCSTAMP, ADAM20, RFPL1, FUT6, TCEA3, GAL3ST2, KRT3, MROH1, TMEM236, SP140, PLTP, POGZ, OTOGL, IGFBP4, TMEM127, LARS1, CYP2U1, GCC1, EHD1, TMEM25,
NTN4, FNDC1, NCOA5, MTHFSD, ST8SIA5, CHD2, YIPF7, TNPO3, MORF4L2, GOLGA8A, RAB11FIP2, GCLM, C1QL1, TMEM114, GSG1, RPH3AL, COG3, FAM53B, EXOSC10, HNRNPD, GTF3A, NAT2, ZNF592, EPHA10, TMPRSS5,
DNAI2, ABO, MYZAP, PRDM5, CPXM2, UBXN8, FAM117A, FNDC5, SLC9A2, PNO1, NKAIN3, DBT, ZNF283, FBXL4, SAV1, ZNF385C, PHOSPHO2, NQO1, EOLA1, PTRHD1, NAALADL2, PDLIM4

Decreased expression (90):
RBM20, CHRNA4, MIIP, LRRN3, CCK, KLF5, GDF5, GRIN3B, CD1D, PKLR, RFPL2, SPAG6, EPX, SGCG, CSNK2A3, CD37, DNAH8, ADH6, ST18, B3GNT9, TMEM86B, CYP2J2, PSCA, RXFP1, EFHB,
ACP7, SMIM38, PFN4, CTSF, REP15, KLHDC8A, HTR3E, MTMR4, ARG1, RELN, TAS1R1, LOC124906010, NUDT4B, TRAPPC6A, FKBP14, NTHL1, CDHR2, FITM2, PTPDC1, SLC23A1, ACTA1, HDAC3, C11orf96, SMIM18, CCDC62,
LDHC, MOSPD1, LIPA, BMP4, AHRR, PHLPP2, DNAJC14, ARHGEF7, CCDC14, SPP1, CNTN5, FERMT3, TRIP13, HMOX1, CDR2, CFAP46, SPATA7, ZNF615, SYNE1, PGF, ABCD4, SCNN1A, G6PD, TWIST2, TBL1XR1,
TMEM63B, AP5B1, ZNF419, PRKCG, PLXNC1, SERPINB9, RANBP10, CXCL5, PXN, STIP1, IFNAR1, UBE2Q1, DLEU7, EPN1, CBL
